# GSE114883 1 V 2 ROMIDEPSIN HUMAN

Organism: Homo sapiens
Source: Enrichr library RummaGEO DrugPerturbations 2025
Set type: genes differentially expressed after treatment with a drug or compound
Resource: https://rummageo.com/

Up-regulated or higher (883):
KIF20B, LLGL1, DENND2C, SMIM1, ISYNA1, ADA, PDZD7, ZNF491, CRIP2, GNAZ, TGFBR1, SRD5A1, ATP6V0A1, ADGRL1, PCDH9, RALGAPA2, GALE, PALLD, PKD2L1, MEIOB, PMM1, RNF207, ATOSB, DHCR7, KLHL25,
B4GALT5, CALY, SLC9A5, FGFR4, MIB2, SMAD6, SNTA1, CCDC85C, ACAP3, ATP7A, CCDC88A, PGBD1, MYORG, EXOC3L1, ATRIP, PLXNB2, HES6, ZSCAN22, RAB40B, TMEM170B, MAMSTR, GMNN, SSBP3, COL6A1, PDLIM7,
ITSN1, PPP1R12B, TRPM5, KLHDC9, TEAD1, SS18L1, ZNF768, CAVIN1, TMEM38A, BMPR2, VWA1, NINJ1, SLC41A1, PLEKHG2, TIMP2, ELMO2, SLC29A1, RAP1A, CCDC171, INSRR, FKBP7, GRN, WDR7, BPHL, MISP3,
TBC1D16, NTNG2, SCARB1, PPP1R13B, EPS8L1, EPOP, PHKG2, KHK, OAS1, HDIP1, KLHL17, PITPNA, RAD9A, WIPI1, C20orf96, ARL3, ST3GAL5, MAP3K8, CDKN2B, PPP1R12C, DENND3, CDON, SLC15A2, JAG2, FNDC11,
EHD4, CDHR2, MORN5, CCDC28B, TAC3, SEC61A2, LLGL2, FUT5, ENPP2, CCP110, MYO1A, LZTS3, JUP, WASF1, ETV2, CRACR2B, RAB36, SLC4A2, CERCAM, WNK3, PCBP3, LRTM3, NR4A3, CXADR, ATP7B,
METRNL, TBC1D10A, UBE2H, SOX4, RAB24, SV2A, RPS6KA2, GSDMB, IFI30, LETM2, KCNIP2, GJA1, ABCG4, SORBS1, ZNF503, EEIG2, NTAQ1, REPS2, HMGN5, ATG4B, IQCC, WFS1, SLC12A4, PRPF40B, ADAMTS17,
SHPK, IRGQ, CCNG2, TENT5C, ARL6IP6, PAQR4, CBX2, KRT77, C1orf198, TEX14, TAF6, ADAM8, MAST3, CYB5R1, CTXN1, STX1A, IFT140, WDR31, HES4, ITIH3, ICAM4, KIF5C, KCNT1, ZMIZ2, SLC4A11,
PHYHIPL, ANKRD33B, NME7, GPSM2, LCA5L, USP6NL, TMC3, ABCG1, ACRBP, CMTM4, CCDC184, SPAG4, PDZD4, TRAF4, STK32C, MYH10, ABHD4, TEAD3, NFIA, UBL4A, ZER1, FZD7, PPM1J, SHB, PIK3R2,
AUNIP, RFX2, GPHRB, ZHX3, TM7SF2, ATP23, IFI27L1, KIF5A, CGN, GIPR, FBXO16, FAM131A, RAET1G, HCAR3, KIAA0930, SLC35D4, DHDH, LPCAT3, NEK1, ZNF197, MVD, FKBP14, ANKRD54, HID1, SLC37A4,
KLC3, INAFM2, NFKBIE, CPEB4, NKD1, MPIG6B, OVOL2, ZNF467, EEF1A2, GABBR1, ABCD1, PPFIA3, LGMN, TIGD4, LYRM7, SYT12, NUMBL, ROGDI, NAV2, CHKA, CHRNE, EPB41L2, SLC9C2, IZUMO4, C4orf33,
CBX6, PSRC1, DSEL, LMTK3, CLMN, PHF13, FTH1, SLC25A41, PPP2R5B, ARHGAP9, HIRA, F11R, SRGAP2, NABP1, ZNF778, CNOT12, CSRNP1, BMF, ZBTB32, PRRT1, JADE3, ZMAT3, C2CD2L, MNMIP1, TSPAN9,
TUBB2A, SOX8, CTNNAL1, HCN3, UBR4, LRRC42, JAKMIP3, TMEM120B, MUSK, BATF3, ADM, CEP112, AJUBA, SLC25A23, GPC1, ZNF280B, CEP104, NOTCH2, NAGS, KANK2, PACS2, TSPAN31, CXCL16, PHLPP1, ABLIM2,
ACHE, MTHFR, CEP131, CDR2L, GRINA, SLC8A2, ZBED4, MAPRE3, IRAK2, NKD2, PAXIP1, TESK1, DAO, UBTD1, CNIH2, PTCH1, PRXL2B, CMC2, ZCCHC24, DDAH2, MYO1E, ADRA2B, ANKRD13B, LUZP1, ANO8,
GPR148, KDM1B, INKA2, HYAL2, PPP4R4, C1orf159, ICAM5, RCOR2, ASAP3, KPNA2, POLG2, NRARP, CCDC87, NFKB2, MXD1, L2HGDH, SMTN, RAPGEFL1, GAMT, CDK5R2, RAPH1, OSBPL6, BAIAP3, STPG1, CBARP,
RTN4RL1, CTTNBP2NL, CYSTM1, ANKRD50, MEX3A, KIF1C, OTUD7B, PRRT2, ABHD8, DHRS7B, DNM3, NEO1, H2AC11, SLC16A11, BCAT2, DYRK3, RTN3, PRKCA, DIXDC1, BCL6B, SLC4A8, NTF4, DOK4, FGFR3, MMP15,
CCND1, CCDC74A, ZNRF3, METRN, LRRC28, SLC3A1, ZDHHC3, ACSL1, DNAAF9, PLEKHA8, TBC1D24, ATG2A, TMEM169, USP30, NSD2, LOC102724023, GLB1L2, IFFO1, RCN3, CAMSAP3, RNF152, CACNB1, NECTIN1, MAP4K2, SNAI3,
HIC2, AGPAT2, DZANK1, C21orf58, PFKFB4, ZDHHC9, RCOR1, DOCK4, SAP30, TPX2, PRADC1, ANKS1A, SPTBN4, H3C7, MEIS3, MSH5, STK40, EFNA3, FGD6, CDK2, HIC1, ANKRD35, DNAJB5, LZTS1, RND2,
CLIP2, EFNB2, H1-5, TUBG1, KIAA0513, CDKN1C, NPHP4, PILRA, EFNA4, ANKRD27, CARD19, PPP1R26, LCAT, MKNK1, ZNF821, KLF15, CDKL5, SLC25A25, SLC27A1, NR4A2, FARP2, PMEPA1, TOP2A, HSPA2, FAM234A,
GPR35, STX6, KCND1, PRRT3, TRIM36, GDF11, CGREF1, GLRX, RGS9BP, TTLL10, LRP8, SLC31A1, ZNF250, CELSR2, MTCL1, MAML3, FSD1, ZSCAN2, NRIP3, FBXO48, ALS2, SBF2, NPHP1, PIP5KL1, FBXO44,
PELI3, TLE2, TUFT1, TULP4, VDR, PLEKHH3, TCAF2, LRRC3, RNFT2, PCSK4, FZD5, ACTN4, C1D, NAB2, SIRT3, CRAMP1, DYNLL2, TMEM25, ATP1B1, MBOAT7, RAB11FIP5, USP54, NECTIN2, KIF24, IFT56,
RELT, NRM, CADM4, AK8, RASSF7, DLX4, PLCB3, PPFIA4, SLX4, TBC1D2, GIPC1, PIKFYVE, MMP14, SLC31A2, AGPAT1, EFNB1, DPF3, ABCA1, EPAS1, CYFIP2, CSPP1, MERTK, KDM5B, SREBF1, HS6ST1,
RASSF4, MAP4, GRK4, ABI2, SYT7, HMGA1, TNF, WDFY2, RAB3A, TRAM2, COL1A1, ZSWIM6, DRC10, TRIM7, CASTOR1, ATAD3A, C19orf67, HILPDA, LMLN, ETHE1, SHF, BAD, NT5M, LGALS1, VAV2,
VPS37D, AGRN, MEX3D, RASD2, H1-0, DLL1, KCNC3, FOXD1, SLC6A4, GCHFR, KISS1R, MARK4, IMPA2, GNA11, WNK2, CDH24, SPATS2, DGCR6L, TAS1R3, HMG20B, USP49, EML6, EFNA1, IGF2R, PPME1,
DNM1, SOX12, XPNPEP3, SLC2A4, BRD3OS, ARHGEF17, GPC2, MEGF8, ING3, UNC13B, CHPF, MOB3B, AMOT, ARHGAP39, ZNF850, PKIG, EVI5L, PEG10, HYKK, SCD, GPRC5B, TFEB, EBF1, GOLGA6L9, GAD1,
AK7, BCL6, RNF215, CASKIN2, CLBA1, ANKRD16, FXYD1, PITX3, FBXO36, DONSON, CTXND1, NAA40, CORO1C, SEMA6C, TNFSF9, WHRN, TPPP, SLC6A8, STOML1, MAPKAPK2, SCN5A, SAMD4A, SYNGR2, CASTOR2, ADISSP,
ACO1, DACT3, TMC4, DCLRE1B, NRSN2, GM2A, FHOD1, ANKRD34A, NCAPD2, ACOXL, HEBP1, SLC25A42, FAH, CCDC166, STMN1, SH2B2, STARD9, TMEM67, TBC1D10B, TENT5B, HIGD1C, ARVCF, KCNH4, AQP10, LIMK1,
CKB, SCRIB, TRDMT1, INKA1, SP5, PEAK1, ADAMTS6, SMIM10L2B, PLA2G15, ADCY9, KCTD21, YPEL4, RUSC1, ASMTL, PHLPP2, NRTN, HIP1, RTN2, NLGN2, CAPN5, PLXNB3, RPS6KA5, RIMS3, NIBAN2, SEPTIN4,
PLXNA1, CHST2, UNC119, ANKRD9, SMARCD3, HES7, SMLR1, SLC66A2, KCNN2, CPT1C, WDR47, GFOD1, MATCAP1, SCLY, TSHZ3, CTIF, C17orf107, CORO6, FOXD2, FAM131B, SDK1, CCNE1, TCF7L2, ZNF878, PLXNA3,
JARID2, SPATA2L, ADAM9, UBE2L5, TRNP1, APOBEC4, TBC1D20, MICALL2, GPC5, APLP1, MEX3B, PAFAH1B3, SAPCD2, HDGFL2, CCDC183, MPP2, MAOA, ADCY8, FUOM, GSTA4, ZNF439, GRHL1, NOD2, NEDD4L, SEPTIN3,
ZFTA, CILP2, RAB30, EXTL2, CLEC16A, ALOXE3, TTC7A, VWA5B2, SYNJ1, WNT11, ARID3C, SLC25A10, HPX, NGFR, HEY2, MAP3K9, ZNF516, TK1, DPM2, PIGQ, RBFOX2, PGAP1, RMDN3, TLN2, SLC16A1,
TMEM52, EIF4E1B, RGS12, RSPH3, ARHGAP33, PWWP3A, HSPA12B, PPARA, NRGN, SLC25A22, STRIP2, DNHD1, HCFC1R1, KIFC2, NOS1AP, EXTL1, NXN, PNPLA6, CACFD1, CCNF, ANKRD42, PTTG1, CCNE2, FBXO31, CACNB3,
ODAD1, SPHK1, PPIL6, TMEM132A, FANCA, LYST, HLA-DMB, YBX2, OPRL1, TSPAN4, KIF3A, AJM1, TMCC2, ULBP2, ARID3A, CYP46A1, CACNA1G, PITPNM1, NDRG4, CCDC110, ZNF280C, MAMLD1, MAPRE2, PTDSS2, PHOSPHO1,
HELZ2, TPRN, CDC42EP4, CKAP2, NBPF10, GPR153, PFKM, PRODH, RHOBTB2, SLC26A6, NFIL3, KIAA1958, GPR101, VSIG2, EGR2, QSOX1, TTC21A, TIGD3, ARMC9, ZNF10, ADGRB2, CFAP119, GGA2, FBXL15, SPRED1,
LENEP, B4GALNT1, RAB20, BORCS6, CHCHD10, MCAM, FGFRL1, POU2F1, NR6A1, TANC2, SMOX, DUSP8, MPZL1, ZNRF1, SEZ6L2, EZH2, DUSP10, RRAS, AAMDC, PLXNA2, BAMBI, CFAP45, TSEN54, TSHZ1, HYCC2,
ADAM15, EPHA2, OAZ3, PTK2, CLEC4A, PRKAR2B, FRS3, TEX2, ENAH, PANX2, TNFRSF12A, CLSTN3, CPSF4, PPFIBP1, FRMD6, CLTCL1, ZNF775, PI4K2A, TRIP10, CNNM4, SYNPO, PCSK6, CELA2B, PRR36, ALDH4A1,
VAT1, TRIM3, ZNF789, BCL2L11, FXYD7, NCLN, GVQW3, RASGEF1B

Down-regulated or lower (1260):
PLSCR3, PRKCH, FBXL17, USF2, HERC6, IL12RB1, FMO5, MTHFSD, GOSR1, CERS2, SPATA13, GPX7, ATP10A, CELF2, PISD, CTSO, ATM, FLOT2, WDR45, LANCL2, TIGIT, RNF175, VPS51, BLM, AGMAT,
C2orf42, GATB, CARD6, ZFP37, SHC1, RABL3, TRIP6, IL10RA, CLDN15, UBE2Z, RETREG3, SLC3A2, FAM171A1, TNFRSF14, ALDH16A1, UTS2, SBNO2, CPLANE1, LUC7L2, ZNF276, RIPK3, PGLS, RNASEH1, PARP15, TYK2,
CNST, SNX9, LPAR2, ARHGEF5, TNRC18, SDR42E1, TM9SF4, SUMF1, CRTC1, FYB1, NT5C1B-RDH14, DUSP28, CSRP1, SPNS1, PSMB10, GMIP, SPAG7, ERMAP, TGIF1, APOL3, RBM5, TACC3, CYP20A1, PARD3B, B3GLCT,
AQP3, ST6GALNAC2, BTBD6, RESF1, SORL1, PPP2R1A, SLC9B2, TRMO, SLC35D2, B9D2, FANCD2, HAVCR1, TMEM62, EML3, KATNAL2, MTBP, SRSF8, UBA7, DPEP2, SMG5, TBXAS1, ARHGEF18, TMEM268, ANKRD44, VPS13B,
NEK6, UNK, ANOS1, CD6, GTPBP6, GCNT4, SLC5A10, CYB561, ABHD14A, PMEL, GPR171, C1orf162, STAMBPL1, FKBP11, RGS3, DNAJB12, GALC, PTPN2, ZNF195, ADORA2A, SRPRA, DDX56, LANCL1, TRERF1, HNRNPL,
PRKCQ, DENND1C, CRCP, NLRX1, CFP, CD96, EVI2B, TYW3, FAM174B, CPNE7, TMEM164, FBXO7, RNF125, DDX39B, ABCC5, LCP2, ZNF582, HSH2D, ISG20, P2RX4, TAFA1, SLC8B1, IRF9, DPP3, MEI1,
PRKACB, DTWD2, ZNF484, NCF4, HNRNPA2B1, NT5C, GPA33, POU6F1, CCNDBP1, PRDM11, NMRAL1, INO80D, HPSE, MINAR1, METAP1D, EPC2, SLC6A9, TMEM18, SPRYD3, NR1I2, TNIP2, FGD3, ARMC5, CDIN1, ARHGEF19,
CYTH1, WASHC2C, S100A11, CXCR5, METTL4, GTF3C2, ST3GAL1, ITSN2, MCRS1, PLSCR1, DMAP1, CRACR2A, BRD1, RBM33, CDKAL1, AKNA, ALOX5AP, TSLIG3C, FAM50B, GBE1, IKZF1, TSC1, ECPAS, MON1A, RIMBP3,
MSL2, ZBTB1, YARS2, INO80, DUSP11, PSD4, AVEN, HMGN2, ASH2L, PYM1, TIMD4, IL27RA, DHX37, DMPK, TNFSF8, CBLL1, ANAPC15, C11orf65, PTPRCAP, FERMT3, KLHL42, DERL3, IFITM2, KAT6B, NOM1,
TMEM229B, TMEM185B, ARHGEF35, MCPH1, TAGAP, CDH26, ZSCAN5A, ZNF831, MBNL3, TANGO6, TTC31, MYBBP1A, RNF43, LRCH3, SEPTIN1, LIMS2, SLC39A11, TMEM214, H6PD, PLCB2, ACTN1, PNKD, PRKCA, USP5, CD40LG,
DDB2, PHF11, APOBEC3C, ATG9B, TCF7, ALG13, CARMIL2, FIS1, UMODL1, STAT5A, GEMIN4, GPATCH4, GTF2IRD2B, TPCN2, MCCC2, CUL4B, WBP1L, TBC1D9B, SEPSECS, RBM23, CLEC1B, MAP2K7, KDM2A, CYB5D2, RAD51D,
ALG8, PCBD1, EIF4E2, RBM22, SLC25A13, SLC7A6, LDLRAP1, DNASE1L1, FBLN7, ALKBH6, SATB1, MANBAL, PRKAR1B, S100A4, RNF135, RPTOR, PCCB, S100A6, APOBEC3G, FEZ2, GEN1, ALKBH8, HENMT1, SGF29, POMK,
PTPN7, MTHFD1L, SAFB2, MSL3, ARAP1, ABCC4, CFLAR, NEMP2, WIPF1, EIF5, DHRSX, ZNF383, RAB4B, EIF1, ARMC6, ZMYND8, HNRNPUL1, TMC8, ICAM3, PTPN6, GRK2, NDUFAF1, ITGAL, DBH, GDAP1,
PLAGL1, MRPL48, TMSB4Y, SPMIP4, PLEKHA3, EOGT, SYS1, KRTAP10-3, TCF25, THADA, C11orf68, TARP, SUMO2, FKTN, AURKAIP1, ARHGAP45, SLC35C1, ZNF844, MTSS1, ZBED5, DNAH1, TMEM87A, ELOF1, ZNF185, C16orf54,
COMMD4, SLC9A8, CARD11, FUCA2, MED16, SLC25A43, MRM1, ECSIT, DRC2, SHLD1, SIGIRR, E2F3, TPM2, HEXIM2, UTY, PRNP, TMC6, NAGPA, SCRN2, NUBPL, PTPRN2, U2AF2, PDSS2, TMEM117, SMIM15,
MRPL54, HEATR6, IFNAR1, CCDC102A, ECHDC2, PARVG, SGPL1, SNX19, NEK8, ACOT2, OAS2, CTSS, WDR81, DOCK8, INTS3, PNMA6A, B3GALT2, TBC1D10C, BGLAP, UBTF, DENND2D, SLFN14, SEMA6A, RHOH, IKZF3,
TRANK1, EVL, TXNDC15, SUPT3H, BBS4, TMCO4, NLRP1, LIMD2, MED24, APOL6, GPSM3, WAS, MSANTD3, NUP188, DUSP16, TFPT, SNTB1, IL24, BIN2, STK38, AKT1S1, TRIM8, JAML, MPDU1, ZNF528,
NF1, SREK1, ZXDB, CIZ1, STAT6, THEM5, PLA2G6, MGMT, ARRB1, CACNA2D4, MAN2A2, TRAF1, NUMA1, POLDIP3, UQCC1, PIGO, SLC38A5, POLE4, STK10, DBNDD2, IL9R, GABPB2, SNRNP35, SMC1A, RABIF,
ZC3HC1, COMT, RNASEL, LARS2, MFSD6, ATF5, CALHM2, PTBP1, CASP4, DHRS4, CARD8, SF3A1, PIGG, MX2, LRRC41, MOB3C, LMO7, DERL1, LGALS9, FNDC3A, DOCK2, BTN3A3, SCAF8, KCNE2, MRTO4,
LZTS2, MLST8, ZWINT, L3MBTL2, ARHGEF6, SMIM7, RPUSD4, SOX30, KDM8, PTPRA, SYNE1, HEXA, MZT2A, TLE5, SPCS2, RCAN3, CD79B, TLR1, ZNF432, AK1, LHPP, OTOF, TRMT2B, EIF4EBP3, ARHGAP27,
ENTHD1, MAPK13, QTRT1, NMI, EMG1, DHX35, AFG1L, TMEM272, SUV39H1, RCC1L, PDE6B, NDUFA10, AP4S1, NLRC5, CNDP2, INPP5D, DMWD, XKR8, ATG13, ZFAT, BID, CST7, LAIR1, KLF6, DDX54,
SERPINB1, SETMAR, MYDGF, DENND4B, SEC24C, SCARB2, OPA3, VPS35L, ARHGDIB, SRC, PPP4R3A, ACAP1, TREML2, KDM2B, TMEM63A, DUS3L, POGLUT3, NRDE2, FAM217B, C1orf54, BPTF, SMUG1, COQ7, PHF19, POGK,
NUDT15, B3GALT4, SMARCB1, NME6, RASGEF1A, ING5, TRAPPC10, MYC, UBASH3A, KLHDC7B, CMYA5, SPNS3, DNAJC11, MED18, ZNF708, COA4, MLH1, NOD1, PARP14, PI4KB, SLCO1B1, SLTM, MYO16, CCNI2, LEF1,
ALKBH4, ZNF101, UTP20, PLK4, PRSS58, INTS7, CELA1, VNN2, PGAP3, NPRL2, PDZD11, LARP7, SLC36A4, ZNF625, TMED1, CCDC146, PCDH12, NHEJ1, TTK, CD44, KAT7, VSIG1, EXOSC10, LIMK2, HERC3,
MEGF6, METTL16, BICRAL, MX1, CDC25B, FA2H, PRORP, TRIP12, MCF2, URM1, MAF1, TNFRSF1A, FSAF1, NAIF1, HPS1, BAZ2B, RINL, BRPF3, ELF2, MARCHF10, CERKL, ARHGEF11, DIP2C, CD4, TLR2,
KCNMB3, LRP10, LIPT1, TMEM35B, POLR3D, CHD3, WSB2, PSPC1, CA5B, TRAF3IP3, PMF1-BGLAP, FOXP3, ARHGEF2, FARS2, KLHL34, SHTN1, KLF3, RPRM, PUDP, LGALS3BP, ARB2A, MAML2, TCP11L2, MTX3, ZNF460,
ZNF688, DYRK1A, TIRAP, MSRA, BACH2, SETD4, CD3D, COLGALT1, MEPCE, KLHL27, HS1BP3, SASH3, DIDO1, TOR2A, VPS52, ADCK1, CTPS2, TET2, USP51, PFDN1, ZCWPW1, GOLGA1, RBM3, ZBTB3, TRIM22,
DNAJA4, TRMT61A, DPH2, DOCK10, DDX19B, KRT2, HGSNAT, PRKAB1, LAX1, HCST, CLK4, ZNF747, SERPINH1, NCSTN, RASSF3, ATXN10, RYR3, BIN1, ZNF655, PHF2, XYLT1, CUL7, PATZ1, GLMP, PSMA8,
CHMP6, C5orf63, RGPD1, TNFSF12, CCDC88B, ITGA5, NSD1, CLN5, SCML4, ZNF621, ARHGAP30, ARMCX1, TMEM94, DEAF1, ELP6, PER3, ITGAE, TGFBR2, NAALADL1, PPP3CC, GHDC, CHST14, C12orf43, PAN3, CCL28,
UTRN, RTP4, TEN1, EXOC3, TESPA1, BCL7B, CTTN, FANCM, SLC16A7, TMEM216, ZNF783, CLIP4, ITK, NHLRC1, HCLS1, XPO4, RABEP2, PCIF1, JADE1, SLC12A6, SELL, AK2, S100A1, FBXW4, ACTR3C,
CASS4, VIPR1, CR1, TRAT1, CD3E, QTRT2, TTC39C, MAZ, SLC37A1, KAT5, TMEM204, CLN3, DERA, ANK1, GJB6, HYI, CTBP1, GZMM, TXK, PLD6, BMP1, RPRD1B, ARMCX4, ANAPC13, ATXN7,
ANGEL2, FTCDNL1, C22orf23, SPPL2A, RTKN2, PYHIN1, ZNF710, RCAN1, CCND3, GNAL, CDK13, DCTD, RXRB, HSPA1L, EIF2AK3, NCKAP1L, FAM169A, SLC6A16, SH3TC1, LPAR5, TTC22, SCFD1, LGALS13, TNFSF13B, NFYC,
PPIE, ZNF207, SPOCK2, MCM5, NDUFB2, CLMB, PCDHGA5, P4HTM, SYTL1, PGBD2, PEMT, DELE1, ARAF, CTPS1, ST20-MTHFS, GTF3C6, DEF6, TP53, ARFGAP2, RMDN2, TRPV2, PIK3IP1, SORCS3, ZNF414, MYLK4,
TLK1, JAK3, PEX2, SLC26A11, ZNF428, AKAP8, LXN, EVA1C, ZNF649, PARP10, COG7, SMARCAL1, ZNF641, MTIF2, GJD2, ZFYVE27, YDJC, ZNF469, ANO2, MZF1, ZNF518A, JMJD1C, ZFY, PIWIL4, NAT10,
AP3B1, PLPP5, MYO15B, GMEB2, PIK3CA, MAU2, COX19, SLFN12L, RIPK1, RGS14, FMNL1, EMP3, ACOT1, SAFB, TCOF1, THUMPD2, DAZAP1, SAMM50, CLIP1, ZNF630, NUF2, DNASE2, PIK3CG, KDF1, GRAP2,
RAB43, C1QTNF6, ANXA4, EMB, ZNF524, CAB39L, TRIP13, IL16, HYLS1, ALDH5A1, ZNF236, SPRY3, NSUN4, HDAC7, CES2, DHRS7, ASH1L, COXFA4L2, STRADA, CCR6, ZXDC, ZNF724, EIF4G2, SLC38A1, EIF2AK2,
ZXDA, RRP15, GYG1, ESR1, ARID1B, FUT4, SPOP, ZDHHC4, ARHGAP9, KRIT1, CC2D1B, CSK, P4HB, ZNF653, PLAC8, MOV10, GATAD1, DHFR, GIMAP8, SMYD5, CDC45, ULK3, CTDSP2, ST6GAL1, CHTOP,
NLRC3, FMO4, MSTN, NSMAF, TAPBPL, ZBED1, PARPBP, VILL, SLC22A5, MAN2B2, TMEM154, ZNF362, LTB, TBC1D5, PLEKHB1, XIAP, SUSD1, SMAGP, PITPNC1, OGFOD3, ESYT1, CD93, SFSWAP, NR2C2, PGGHG,
CUL1, ITGB2, SLC25A26, SARS2, CYP4V2, RABGGTA, TARS2, PYCARD, TTC27, SAMD3, FBXL19, SLC35H1, C2CD2, SORBS3, CDK5RAP2, PTPN18, OR2A1, UNC13D, SAMHD1, SELPLG, IRAK1, ANKMY1, PARP3, TTC16, CAPN1,
NDUFB9, ZSCAN29, RENBP, SETDB1, ITFG2, TRAF3IP2, TRABD2A, RASGRF2, APBB1IP, CAMK4, ITPA, DNAJC7, RFT1, CD247, IL6R, QRSL1, MMP24OS, CYTH4, MORF4L1, GLYCTK, ACSS1, ARHGEF1, RASSF6, DTX3L, GRAP,
SQOR, WWOX, PLEK2, GNL3L, TIMP1, PSTPIP1, SNX33, FAIM, CD84, PIK3R1, TAF1, MTMR1, GIMAP6, CRTAP, AKAP13, UFC1, SUN2, PVRIG, ANK3, ARHGAP25, STK11IP, ECRG4, ECI1, SIDT1, DAZAP2,
SELENOH, ZAP70, SLC27A3, VSIR, PHF8, RASAL3, SHISAL2A, NQO1, TRPC4AP, DGKD, NR1D2, HIGD2A, ACIN1, MPPE1, NR1H2, TNFRSF25, HACD4, ABR, FKRP, SNURF, USP21, TUBGCP3, PRR33, ARFGEF1, NINJ2,
PTPRC, ASCC2, FCMR, PRDM10, FHIT, AGO4, APBA2, LCK, IL23A, KCNQ5, AK5, SMYD2, NUDT14, PCED1B, SMARCD1, PIGB, ADI1, DUT, CIDEB, MAP4K1, ZNF33A, DGLUCY, NCOA2, ANO9, TENM1,
STAM2, DIS3L, ST6GALNAC1, RBM19, ATXN7L1, SLAMF1, GPR18, VRK2, TRIM14, CDK3, CTSW, DROSHA, NLRP6, RASGRP2, ITGB7, YJU2, CCDC136, RBBP6, TRIM56, HAUS7, KBTBD2, MLKL, TRIM44, RGCC, LITAF,
CDC42SE1, TET1, CPSF7, ZNF787, S100A13, GPR183, MRPL41, ZBED11, FBXO4, COMMD5, IVD, SLC29A3, SYNE2, ZNF512B, BRD9, FIZ1, ZNF671, RBM43, ZNF689, LRRC8A, TMEM138, SENP6, DGKA, WDR13, ZNF202,
UBXN8, URB1, C1orf56, OXNAD1, URGCP, POLD4, RCSD1, ZMYND11, DHRS12, CASP1, CYB561D2, NCOR2, EPC1, COPG1, ZFP64, RCN1, JADE2, PRPF38A, DDX60, ZNF33B, PTPRU, CHST10, GMPPA, LSP1, ZNF41,
AP1G2, CSGALNACT1, TADA2B, DDX5, DDX27, ACSL6, MICALL1, MTX1, CD28, NCOA7, MRPL38, UTP25, PROC, CAPN2, EXOC4, ZNF619, TRMU, SLA2, CORO1A, HLCS, PCED1A, IPO8, CASD1, PLOD3, RNASE3,
RNPEPL1, HIPK3, CPQ, ZNF157, SPATA20, NOL6, KALRN, STING1, TIPE2, CD37, SGK3, KEAP1, SEC61A1, ACSL5, LDLRAD4, CLEC2D, ARHGEF3, ASB1, BSN, MDM4, S1PR4, RNF212, RCCD1, ADCY7, EPHA4,
PARP4, MROH8, SRSF6, NRROS, RASA3, PON2, HSF5, GRAPL, EDEM1, RNLS, KLHL3, MCM3AP, ZFX, SVIL, PICK1, NIPAL2, MTHFD2L, RIPOR2, TXNRD2, MFNG, MON1B, NEDD9, KLF2, ITGA4, SCCPDH,
THOC6, GATD3, TIAM1, SYNE3, TMBIM4, TOE1, NOL12, ZC3H7B, AMPD3, SENP1, CCM2, SLC22A15, GCN1, S1PR1, GBP4, NFATC2IP, CNPY3, AK8, ZHX2, RTL6, CHIC1, TOR1A, PTRHD1, INTS15, DPEP3,
SLC39A13, APOBR, CTCF, ZBTB38, TM2D1, JRK, BORCS7, CD300A, PHACTR2, DNLZ

Study: GSE114883
